Organism: Homo sapiens
Source: Harmonizome dataset LINCS L1000 CMAP Signatures of Differentially Expressed Genes for Small Molecules
Set type: small molecule perturbation
Association: gene-small molecule associations by differential expression of gene following small molecule perturbation
Measurement: gene expression by L1000 assay

Increased expression (119):
- LY6E (lymphocyte antigen 6 family member E)
- PSENEN (presenilin enhancer, gamma-secretase subunit)
- ENO1 (enolase 1)
- LAPTM4B (lysosomal protein transmembrane 4 beta)
- GUCY1A1 (guanylate cyclase 1 soluble subunit alpha 1)
- BBLN (bublin coiled coil protein)
- AQP1 (aquaporin 1 (Colton blood group))
- MMP1 (matrix metallopeptidase 1)
- SERPING1 (serpin family G member 1)
- ZBED2 (zinc finger BED-type containing 2)
- FILIP1L (filamin A interacting protein 1 like)
- CPE (carboxypeptidase E)
- MMP10 (matrix metallopeptidase 10)
- PAIP1 (poly(A) binding protein interacting protein 1)
- RGCC (regulator of cell cycle)
- ANGPTL2 (angiopoietin like 2)
- MMP9 (matrix metallopeptidase 9)
- LYN (LYN proto-oncogene, Src family tyrosine kinase)
- PRPF40A (pre-mRNA processing factor 40A)
- HLA-B (major histocompatibility complex, class I, B)
- IFITM1 (interferon induced transmembrane protein 1)
- MYO1D (myosin ID)
- SNX10 (sorting nexin 10)
- RNF167 (ring finger protein 167)
- FOS (Fos proto-oncogene, AP-1 transcription factor subunit)
- PLAT (plasminogen activator, tissue type)
- ABHD17A (abhydrolase domain containing 17A, depalmitoylase)
- MYO6 (myosin VI)
- 1060P11.3
- DDX60 (DExD/H-box helicase 60)
- BTG2 (BTG anti-proliferation factor 2)
- ISG15 (ISG15 ubiquitin like modifier)
- VAT1 (vesicle amine transport 1)
- SERPINF1 (serpin family F member 1)
- NLRP2 (NLR family pyrin domain containing 2)
- ALCAM (activated leukocyte cell adhesion molecule)
- MEF2A (myocyte enhancer factor 2A)
- LRRC15 (leucine rich repeat containing 15)
- IFI6 (interferon alpha inducible protein 6)
- CLIC5 (CLIC family member 5)
- CLU (clusterin)
- TMSB15A (thymosin beta 15A)
- CALD1 (caldesmon 1)
- NUPR1 (nuclear protein 1, transcriptional regulator)
- TPD52 (tumor protein D52)
- PDGFRL (platelet derived growth factor receptor like)
- TDO2 (tryptophan 2,3-dioxygenase)
- ACKR3 (atypical chemokine receptor 3)
- GNG10 (G protein subunit gamma 10)
- ROBO1 (roundabout guidance receptor 1)
- EIF4G1 (eukaryotic translation initiation factor 4 gamma 1)
- CAV1 (caveolin 1)
- SPARCL1 (SPARC like 1)
- ADAM9 (ADAM metallopeptidase domain 9)
- FOSB (FosB proto-oncogene, AP-1 transcription factor subunit)
- SELENOP (selenoprotein P)
- SAT1 (spermidine/spermine N1-acetyltransferase 1)
- IFITM3 (interferon induced transmembrane protein 3)
- ATF3 (activating transcription factor 3)
- RUBCNL (rubicon like autophagy enhancer)
- NT5E (5'-nucleotidase ecto)
- PRKAR2B (protein kinase cAMP-dependent type II regulatory subunit beta)
- LAMP3 (lysosome associated membrane protein 3)
- SQOR (sulfide quinone oxidoreductase)
- MAOA (monoamine oxidase A)
- CFH (complement factor H)
- IGFBP2 (insulin like growth factor binding protein 2)
- POLR2E (RNA polymerase II, I and III subunit E)
- TM7SF2 (transmembrane 7 superfamily member 2)
- CDH1 (cadherin 1)
- IER3 (immediate early response 3)
- PCSK6 (proprotein convertase subtilisin/kexin type 6)
- FOLH1 (folate hydrolase 1)
- IFI27 (interferon alpha inducible protein 27)
- AEBP1 (AE binding protein 1)
- RSAD2 (radical S-adenosyl methionine domain containing 2)
- CLDN3 (claudin 3)
- GPD1L (glycerol-3-phosphate dehydrogenase 1 like)
- TUBA1A (tubulin alpha 1a)
- IGFBP3 (insulin like growth factor binding protein 3)
- RARRES2 (retinoic acid receptor responder 2)
- EID1 (EP300 interacting inhibitor of differentiation 1)
- PCK1 (phosphoenolpyruvate carboxykinase 1)
- CFB (complement factor B)
- DPP4 (dipeptidyl peptidase 4)
- PLAU (plasminogen activator, urokinase)
- RNF43 (ring finger protein 43)
- CXCL10 (C-X-C motif chemokine ligand 10)
- IFITM2 (interferon induced transmembrane protein 2)
- CCN1 (cellular communication network factor 1)
- MYO5C (myosin VC)
- RCAN2 (regulator of calcineurin 2)
- EGR1 (early growth response 1)
- GPM6A (glycoprotein M6A)
- GPX3 (glutathione peroxidase 3)
- IDH2 (isocitrate dehydrogenase (NADP(+)) 2)
- GADD45B (growth arrest and DNA damage inducible beta)
- ITGAV (integrin subunit alpha V)
- IGFBP5 (insulin like growth factor binding protein 5)
- FABP1 (fatty acid binding protein 1)
- IFT57 (intraflagellar transport 57)
- H1-2 (H1.2 linker histone, cluster member)
- CD47 (CD47 molecule)
- CAPZB (capping actin protein of muscle Z-line subunit beta)
- LRRC17 (leucine rich repeat containing 17)
- C3 (complement C3)
- BSG (basigin (Ok blood group))
- MTUS1 (microtubule associated scaffold protein 1)
- GPNMB (glycoprotein nmb)
- HIP1 (huntingtin interacting protein 1)
- HLA-DQA1 (major histocompatibility complex, class II, DQ alpha 1)
- ARPC1B (actin related protein 2/3 complex subunit 1B)
- APEH (acylaminoacyl-peptide hydrolase)
- IFIT1 (interferon induced protein with tetratricopeptide repeats 1)
- SCUBE2 (signal peptide, CUB domain and EGF like domain containing 2)
- ATP6V1A (ATPase H+ transporting V1 subunit A)
- MAGED2 (MAGE family member D2)
- CD177 (CD177 molecule)
- DHCR24 (24-dehydrocholesterol reductase)

Decreased expression (147):
- ABL1 (ABL proto-oncogene 1, non-receptor tyrosine kinase)
- ACBD3 (acyl-CoA binding domain containing 3)
- ADO (2-aminoethanethiol dioxygenase)
- ADPRM (ADP-ribose/CDP-alcohol diphosphatase, manganese dependent)
- ADRB2 (adrenoceptor beta 2)
- ANXA10 (annexin A10)
- ARID1A (AT-rich interaction domain 1A)
- ASF1A (anti-silencing function 1A histone chaperone)
- AURKA (aurora kinase A)
- BAG3 (BAG cochaperone 3)
- BAG5 (BAG cochaperone 5)
- BASP1 (brain abundant membrane attached signal protein 1)
- BLCAP (BLCAP apoptosis inducing factor)
- C2CD5 (C2 calcium dependent domain containing 5)
- CACNA1A (calcium voltage-gated channel subunit alpha1 A)
- CCNA2 (cyclin A2)
- CDC25A (cell division cycle 25A)
- CDC42EP3 (CDC42 effector protein 3)
- CDCA4 (cell division cycle associated 4)
- CDK7 (cyclin dependent kinase 7)
- CEBPB (CCAAT enhancer binding protein beta)
- CKS2 (CDC28 protein kinase regulatory subunit 2)
- CLDN18 (claudin 18)
- CNOT2 (CCR4-NOT transcription complex subunit 2)
- CNOT4 (CCR4-NOT transcription complex subunit 4)
- CYP1B1 (cytochrome P450 family 1 subfamily B member 1)
- DCLRE1C (DNA cross-link repair 1C)
- DDIT4 (DNA damage inducible transcript 4)
- DDX28 (DEAD-box helicase 28)
- DKFZP586I1420 (uncharacterized protein DKFZp586I1420)
- DKK1 (dickkopf Wnt signaling pathway inhibitor 1)
- DNAJB1 (DnaJ heat shock protein family (Hsp40) member B1)
- DUSP4 (dual specificity phosphatase 4)
- DUSP7 (dual specificity phosphatase 7)
- EIF4ENIF1 (eukaryotic translation initiation factor 4E nuclear import factor 1)
- ELL2 (elongation factor for RNA polymerase II 2)
- ETV5 (ETS variant transcription factor 5)
- F5 (coagulation factor V)
- FASTKD5 (FASTK mitochondrial RNA regulator 5)
- FBXO11 (F-box protein 11)
- FOSL1 (FOS like 1, AP-1 transcription factor subunit)
- FOXO1 (forkhead box O1)
- FOXO3 (forkhead box O3)
- GABRP (gamma-aminobutyric acid type A receptor subunit pi)
- GCNT1 (glucosaminyl (N-acetyl) transferase 1)
- GEMIN4 (gem nuclear organelle associated protein 4)
- GSPT2 (G1 to S phase transition 2)
- HAS2 (hyaluronan synthase 2)
- HK2 (hexokinase 2)
- HMOX1 (heme oxygenase 1)
- HNRNPL (heterogeneous nuclear ribonucleoprotein L)
- HOMER1 (homer scaffold protein 1)
- HOXA5 (homeobox A5)
- HSPA1A (heat shock protein family A (Hsp70) member 1A)
- HSPA8 (heat shock protein family A (Hsp70) member 8)
- HSPH1 (heat shock protein family H (Hsp110) member 1)
- IMP3 (IMP U3 small nucleolar ribonucleoprotein 3)
- IRS2 (insulin receptor substrate 2)
- ISG20L2 (interferon stimulated exonuclease gene 20 like 2)
- JADE1 (jade family PHD finger 1)
- JMJD6 (jumonji domain containing 6, arginine demethylase and lysine hydroxylase)
- KDM3A (lysine demethylase 3A)
- KDM5B (lysine demethylase 5B)
- KEAP1 (kelch like ECH associated protein 1)
- KLHL21 (kelch like family member 21)
- KLHL9 (kelch like family member 9)
- KRT14 (keratin 14)
- KRT7 (keratin 7)
- LMO2 (LIM domain only 2)
- MARCKS (myristoylated alanine rich protein kinase C substrate)
- MAT2A (methionine adenosyltransferase 2A)
- MCL1 (MCL1 apoptosis regulator, BCL2 family member)
- MEPCE (methylphosphate capping enzyme)
- METTL18 (methyltransferase 18, RPL3 N3(tau)-histidine)
- MID1 (midline 1)
- MRPS2 (mitochondrial ribosomal protein S2)
- MSANTD2 (Myb/SANT DNA binding domain containing 2)
- MUC5AC (mucin 5AC, oligomeric mucus/gel-forming)
- N4BP2L2 (NEDD4 binding protein 2 like 2)
- NAA38 (N-alpha-acetyltransferase 38, NatC auxiliary subunit)
- NET1 (neuroepithelial cell transforming 1)
- NOTCH2NLA (notch 2 N-terminal like A)
- NR2F6 (nuclear receptor subfamily 2 group F member 6)
- NRIP1 (nuclear receptor interacting protein 1)
- NUP62 (nucleoporin 62)
- PALB2 (partner and localizer of BRCA2)
- PATZ1 (POZ/BTB and AT hook containing zinc finger 1)
- PDCD2 (programmed cell death 2)
- PDGFA (platelet derived growth factor subunit A)
- PHF20 (PHD finger protein 20)
- PIK3R1 (phosphoinositide-3-kinase regulatory subunit 1)
- PLIN2 (perilipin 2)
- PTX3 (pentraxin 3)
- PURA (purine rich element binding protein A)
- RBM15 (RNA binding motif protein 15)
- RBM47 (RNA binding motif protein 47)
- RBPJ (recombination signal binding protein for immunoglobulin kappa J region)
- RCHY1 (ring finger and CHY zinc finger domain containing 1)
- RGS2 (regulator of G protein signaling 2)
- RIN2 (Ras and Rab interactor 2)
- RPL36AL (ribosomal protein L36a like)
- RPP38 (ribonuclease P/MRP subunit p38)
- RRP8 (ribosomal RNA processing 8)
- RRS1 (regulator of ribosome synthesis 1)
- S100A11 (S100 calcium binding protein A11)
- SAP30 (Sin3A associated protein 30)
- SCAND1 (SCAN domain containing 1)
- SCGB2A2 (secretoglobin family 2A member 2)
- SERPINB2 (serpin family B member 2)
- SERPINB3 (serpin family B member 3)
- SERPINB5 (serpin family B member 5)
- SERTAD2 (SERTA domain containing 2)
- SLC24A3 (solute carrier family 24 member 3)
- SLC38A2 (solute carrier family 38 member 2)
- SLC5A3 (solute carrier family 5 member 3)
- SLC7A1 (solute carrier family 7 member 1)
- SMAD7 (SMAD family member 7)
- SOCS5 (suppressor of cytokine signaling 5)
- SPINK1 (serine peptidase inhibitor Kazal type 1)
- SPOCK1 (SPARC (osteonectin), cwcv and kazal like domains proteoglycan 1)
- SRC (SRC proto-oncogene, non-receptor tyrosine kinase)
- SRGN (serglycin)
- SUV39H1 (SUV39H1 histone lysine methyltransferase)
- TAF9 (TATA-box binding protein associated factor 9)
- TBL1X (transducin beta like 1 X-linked)
- TBP (TATA-box binding protein)
- TBPL1 (TATA-box binding protein like 1)
- TBX3 (T-box transcription factor 3)
- TCN1 (transcobalamin 1)
- TENT5A (terminal nucleotidyltransferase 5A)
- TFF1 (trefoil factor 1)
- TGIF1 (TGFB induced factor homeobox 1)
- TIMM9 (translocase of inner mitochondrial membrane 9)
- TIPARP (TCDD inducible poly(ADP-ribose) polymerase)
- TLE1 (TLE family member 1, transcriptional corepressor)
- TLE3 (TLE family member 3, transcriptional corepressor)
- TLR4 (toll like receptor 4)
- TNFRSF1A (TNF receptor superfamily member 1A)
- TP53BP2 (tumor protein p53 binding protein 2)
- TSPYL5 (TSPY like 5)
- UAP1 (UDP-N-acetylglucosamine pyrophosphorylase 1)
- UCK2 (uridine-cytidine kinase 2)
- UQCRH (ubiquinol-cytochrome c reductase hinge protein)
- VCAN (versican)
- WEE1 (WEE1 G2 checkpoint kinase)
- YWHAE (tyrosine 3-monooxygenase/tryptophan 5-monooxygenase activation protein epsilon)
- ZBTB18 (zinc finger and BTB domain containing 18)

Set: BRD-U51951544_-666_A375_6.0_h_10.0_um
